Organism: Homo sapiens
Source: CM4AI KOLF21J CRISPRi Gene Perturbation Atlas, Harmonizome

Up-regulated genes (297):
DUSP15, EDN1, PHTF2, SFMBT1, LGALS2, CHRND, PPP1R14C, PEX11A, TMEM86A, OSGIN1, LRCH4, CCR4, GUCA1C, LGSN, ORM1, RTP1, SPINK4, NR1I2, MINAR2, SYT4, PCDHAC1, ZSCAN5B, TAS2R3, SLC6A7, BTAF1,
NUDT17, IL15RA, CLEC4G, SLA2, ANXA1, MOXD1, RIMOC1, P2RY8, TLNRD1, PCDH17, FPR1, RORC, SPAG4, GPX2, SLC22A14, SIAH3, CA1, ACAN, CYP2C19, PNMA8C, NOG, PPBP, LEPROT, IGFL3, LRRC4C,
ADSS2, WNT11, TTC22, ESM1, DDX43, UGT2B17, UGT1A8, PDYN, OPN1SW, TUBB1, SPEGNB, LMO1, SYCP1, CRB2, DDX4, TEX53, IKZF3, RAB24, ANKRD7, NDRG1, CES3, CAMK2A, PARP3, PRR19, SP140,
KIF12, APOBEC3H, NAGPA, OR56A1, PAPOLB, FETUB, LRRC72, NPIPA9, TXNDC8, CFAP43, ZNF560, CCL26, NYAP2, MTARC1, EPHX4, ZNF25, ACOT1, CEACAM19, KCNK9, ROCK1, ASB17, ARC, TEX52, TPRX1, HORMAD1,
POLK, EGR2, APLP2, FER1L6, MUCL3, SLC6A2, FAM228A, ARL14EPL, PPP1R3C, SPAG1, TOX2, FADS6, IFFO1, PDZRN4, MAB21L2, C1QTNF1, NXPE1, ARHGDIG, HTRA4, LY86, INSRR, C17orf58, SCML1, LOC124909439, CARD18,
MC5R, CELF6, C5, ATP10B, AIPL1, GNRH1, C10orf95, HIGD1B, EBF2, SERPINA10, STARD9, TRIM31, PRODH, IL5RA, SERPINA5, LHFPL7, SDR16C5, CST11, GOT1, KMO, UCN, OPRK1, TMIGD2, KCNE4, PDE1C,
SLC5A1, PSPN, CLDN23, CBLIF, CLYBL, MOBP, RGPD4, FAM86B2, TCL1B, GPR26, NPAS4, HES3, CCR9, SMIM36, P2RX7, ADAM33, C1orf105, PNLIPRP1, DRP2, CYP2E1, CAPS, ITGB7, CCNA1, CCDC88C, ASB11,
VSIR, PSKH2, FAM163A, PHF3, EMP1, ZFPL1, SLC44A4, MOGAT1, F10, TMEM260, ZNF345, TRPC4AP, ATPAF1, LGALS7B, RIIAD1, FOXL1, MS4A15, SMO, ISM2, C3, AGAP6, HAPLN4, HRC, CPLX4, LPO,
IL16, C11orf86, TMEM233, NXPH1, PIK3IP1, CDH9, DCLK2, LRP5, ARL15, CR1, CSGALNACT1, GABRR3, KLHL35, DPPA2, ACTR3C, SLC46A3, AGPAT1, TBX1, CYP4F12, MYH7B, NRSN1, PIWIL4, FAM222A, DUOX2, PPP2CA,
CLRN1, SERPINF1, COMMD4, MACF1, STOML1, OAS3, TIFA, KCNA5, COG3, TONSL, RPA4, MRC1, TGM2, LANCL3, SH3BP4, P2RX2, CRYGS, NUDT14, UCP3, CALR3, OAZ3, WDR76, TMPRSS11F, MISP3, FBLN7,
EFCAB12, WWOX, ZNF141, RANBP3L, TRUB2, ABCA2, ADA, PGBD5, PLB1, SPACA9, SPATA16, SLC45A2, CNR1, CPLANE2, RNASEL, SCNN1G, SMPD1, ACTL8, TRAF3IP3, RBM38, TSPAN1, MPL, PCSK2, CCDC63, MSMP,
MARK1, RNF32, ZMYND15, CD8B2, CD300A, AZU1, GIMAP4, CIAPIN1, TIGD6, ZCCHC14, BMP1, WDR38, C3orf49, EOLA1, PTGER2, OSBP2, CFAP53, RELN, GABRA4, KCNK3, PCDHB9, GABRE

Silenced gene: SDR42E1
